Organism: Homo sapiens
Source: Enrichr library RummaGEO DrugPerturbations 2025
Set type: genes differentially expressed after treatment with a drug or compound
Resource: https://rummageo.com/

Up-regulated or higher (886):
CFAP53, SMIM3, ETV6, UCK2, PXYLP1, RNF114, CLTA, TDRD7, FMNL3, EPHB1, PDGFA, TPGS2, STX6, SUCLG2, AMPH, ABI1, NABP2, TMEM98, PHPT1, RNF115, DNAJB1, PDLIM4, CD22, THBS2, FBXL7,
TRIB2, HOXC11, C3orf38, TREM2, CTDSPL, SIGLEC5, HOXC10, COQ8A, EVA1C, DNASE2, CSAG3, KRTAP1-5, PLCXD2, PPP1R7, COL22A1, PAAF1, CMBL, OLFML2B, TMEM44, SPHK1, SAP30BP, HECW2, MVB12B, PCDHGC5, AKT3,
CDH18, PHETA2, FAR2, HTRA1, AP2M1, TFDP2, NTPCR, YPEL1, AXIN2, RETREG1, CH25H, HYAL3, DERA, TAF7, NCS1, GGT1, SH3RF2, UBAC1, PLSCR1, ACTRT3, HSD17B3, ZNF197, PORCN, CHN1, NGEF,
MYEOV, PDZRN3, IRX1, RBP1, COPRS, CCBE1, GBE1, IRX2, TXNIP, ISLR, KRTAP2-3, DUSP14, PMEL, ABLIM1, ARHGAP9, LGALS1, HTR3C, HES6, KCNN4, ARPIN-AP3S2, DOK1, TCEAL7, ZDHHC3, METRNL, RAP1GAP2,
ARPP19, CRABP2, IGSF9B, GATA6, SYAP1, FSBP, TRPM8, ADD2, HLA-DMB, ERBB3, AAMDC, GSTP1, CCN3, VDR, FAM180A, TESPA1, MGST3, EBI3, GALNT18, CXXC1, ZFP69, JPT2, HMSD, DRP2, DEPTOR,
PAX8, PCDHGA4, MAGEF1, CBR3, NAAA, UBALD2, RAB13, RRAD, PCDHB13, KRT16, BAX, SNX10, OPTN, KIAA1614, HABP4, SHISAL1, NCAM1, ST3GAL5, SSC5D, PDLIM2, SNX2, PPP2R3A, HSPA12A, PARVB, C3,
TSHZ3, ISYNA1, NTN1, PALM2AKAP2, RGS16, APOE, SDC2, SIPA1L2, HLA-DPA1, ARHGAP22, DENND5B, CADM1, EN1, SIRPB1, IL1B, CD300C, CSPG4, CARS2, SYNGR1, AK1, LMCD1, CCDC125, RNASE7, ARMC9, DPEP2,
RTL1, CDPF1, CYB5R2, ASIC2, RIBC1, ALDH7A1, DOK6, NPTX2, FAXDC2, DLX2, CFLAR, OSBPL10, CCDC63, NECTIN4, ETFB, ZNF160, ASB2, FAM167A, STMN3, COPS8, GPA33, GAD1, HOXB7, HOXD8, IFNE,
FRMD5, STON1, QDPR, GNPTG, GFRA2, ACTA2, HAPLN3, TRAF5, CRHBP, MTAP, TNFAIP8, DOCK5, IFI30, FXN, HYCC2, CXCL14, SCPEP1, MAGEA6, ANKRD44, SNED1, IQCJ-SCHIP1, ANKRD6, MXD3, ARL4C, TWIST2,
PODXL2, ST13, POU2F2, ZDBF2, ZMAT3, ALAD, TIGAR, EMP2, PRUNE2, HMOX2, FGD4, ABI2, SPTBN5, COLEC11, LTBP3, YWHAZ, MAGEA10, PLPP4, KRT17, H2AJ, APLP1, ID1, FGFBP2, TMEM117, NID2,
IL36RN, SRGAP2, ZNF804A, ICAM3, PLK3, HOXC13, RSU1, ADGRF4, CSRP2, PKN1, IVL, PIK3IP1, CPNE7, ABCA12, MYMX, MCC, PRICKLE2, CPQ, ENTPD2, MAP4K4, FOXO1, CEP170B, MDFIC, TIGD3, TNFRSF9,
TRIM9, ATP5MC3, PCNP, UBAP1, CD33, SNAP29, PLTP, MAPKAPK3, TFCP2, SELENOM, SLC2A8, FBLN2, AGTPBP1, VANGL1, RABIF, CRH, PLEKHG3, RBBP8NL, NKD1, WDFY1, CNN1, MYO1B, RHOC, STXBP6, ZP4,
HLA-DRB3, PRR16, H2BC21, ECM1, PIP4P2, PCDHB5, TRPS1, S100A11, NEGR1, CYSRT1, C1D, GAGE12H, ZNF608, IGFN1, CP, MED27, HOXB5, SEC14L2, CREBL2, HOXD1, SCG2, TMOD2, SH3TC2, PAEP, CIITA,
ARPC5, OSTF1, AVPI1, SOCS6, TFEB, SCNN1B, SERPINA1, HYLS1, NCAPG, TENT5A, EPB41L4B, ENPP2, TPBG, GFPT2, ADA, TSPAN10, ATP6V1H, ENPP5, GLUL, BAIAP2, TUSC3, AP3M2, PCDHB16, DNAJA1, DCUN1D3,
LYPD1, YBX3, ZNF79, SHROOM2, TRAF1, NOS1AP, TBC1D4, GLMN, ATP6V1C1, MGME1, ALDH1A3, SPRY2, ATOSB, RRM2B, SPATS2L, MT1E, STARD5, FKBP1A, CALM1, JCHAIN, ATG7, CLIC2, FAIM, CARMIL1, DCTN3,
PIGZ, UPP1, COL26A1, CASZ1, HSPB8, KHDRBS3, ZNF320, ZNF665, DYRK2, UBE2E3, SPOCK1, FERMT1, SYNC, DGKA, LARGE1, TEX13B, LGALS7B, PPP2R2B, LYNX1, TRANK1, STAC, KCNC4, COL1A1, RCN3, FDXR,
PCDHB15, AOPEP, PAX6, IER5L, DHRS3, BEX2, INIP, ANO4, TGFA, NDUFB4, CPNE8, ISCA1, LACC1, FCHSD2, ZNF761, RIPK2, MLPH, PRRX1, SPMIP6, PTGFR, FMO4, EIF4A3, ZNF486, DBR1, ARSG,
KLF11, EML1, PPIE, KLHL4, GDNF, NXF3, C5, ANK1, COL4A6, GHDC, RAB6B, ARHGAP44, PNMA5, BAIAP2L1, NIPSNAP3B, SYNM, GLYAT, RIN1, MAX, FOXJ1, S100A10, ABCC5, CTSF, THSD7A, MXRA7,
IER5, SNAI2, MARCO, FBXO33, GPR78, SRPK2, APOL2, IFI16, APOBEC3G, AKAP12, LAMC2, C12orf75, SATB1, GLI2, CHI3L2, FDPS, KLF10, BTG3, CD70, NTN4, C1orf94, HOXD4, TIPARP, BMP1, BLACAT1,
NES, ZNF189, SNRPD3, ZNF347, SETBP1, EDN2, PAPPA, ZNF610, MKNK1, C7orf57, TENT5D, FBN2, ACSM5, CDH13, PPP1R14C, RBBP9, VAX1, CFI, KIAA1217, MGAM, NUDT5, SERPINB8, ELOVL7, SLC9A7, MSANTD3,
SEMA5A, NLRP1, MRAS, TRIML2, GCH1, AIF1L, EIF5A2, ADGRB2, BCL2L13, DLX1, H2AC19, CCDC50, PTPDC1, APTX, RNF149, NREP, FOLR3, TMEM171, MYO7B, SYBU, TPD52, STPG1, RAB21, KIF16B, XTBD1,
MS4A15, BCL2L11, FBXO22, ANKHD1-EIF4EBP3, HLA-DOA, TMEM255B, NUP62, NSFL1C, LRATD1, TIPE1, CGGBP1, AS3MT, CAV2, ABCA1, HHIPL2, TRAK2, CYTH1, C9orf78, IFT54, MACROH2A1, MOXD1, UBE2L3, CAVIN3, GTF3C5, CADM3,
FN1, ST6GALNAC2, BGLAP, CSMD2, LRIF1, PCDHB7, GNPDA1, PPFIBP1, OTOS, LYPD6, INKA2, ADGRG5, EHHADH, DMRTA1, HLA-DMA, GAL3ST4, POLR2D, PCDHB10, GJB4, RNF43, CA4, MS4A13, CMTM5, WDR20, PGC,
AP1S3, ATP5F1B, UBL3, LRP1B, PCDHB8, TREML1, AHNAK2, PKN3, ICA1, RNF128, CDH4, FN3KRP, GPER1, PFDN1, UNK, MYO1E, TSC22D1, ARHGEF4, TUBA1A, PITPNC1, NFATC1, ARHGEF3, ID4, FCHSD1, CDKN2D,
MOK, FGF1, PPM1A, ZFP3, SAC3D1, PEA15, TCTA, GPNMB, ZNF331, ALOX5AP, PCDHB9, GRM8, SBSN, ABTB2, LONRF2, ATP6V1B2, CHKA, CORO2A, ZBTB7C, INPP1, ENO2, ATP6V1E1, BCL11B, ARL5A, EGFL7,
PDE1C, CLMN, DDB2, GLIS1, CRIP2, ZDHHC1, TPM1, NBPF26, CTSB, PCDHB14, MLLT3, RAB27B, GBA1, LCN6, CLCA2, TNNC1, JPT1, DZIP1L, ZNF81, TAGLN2, CCL3, C1orf226, PIK3R1, NEK6, SIRPA,
RHOA, OSGIN2, GSTT1, CYTH4, RAB29, ACSF2, RALB, CSGALNACT1, BCL2A1, STRA6, PURA, CTSK, SNRPB, PCDHB4, DOCK2, RGS4, RASSF3, ARL10, LZTS1, TNFRSF11A, ZNF28, KRT33B, TRIM3, PKIA, APOD,
TMOD1, GABRE, ARL17B, TMEM71, HLA-DRB1, PTPN3, MTURN, RNF103-CHMP3, NRIP1, IL1R2, DEDD2, LOXL3, PM20D1, ATCAY, PSMC2, WDSUB1, STX17, ROPN1B, COL16A1, FBH1, SH3GLB1, BHLHE41, KCNG3, PTMA, COPZ1,
SLC43A3, IGFBP6, FAM13C, GPX7, KRT7, TAFA3, ADAMTS7, DTX1, POLR2L, TUSC1, RCCD1, LOC100533997, ADD3, MAPKBP1, C6orf141, DLG1, CST7, FYN, KLK5, PSTPIP2, APOBEC3C, PLCZ1, NOTCH2NLR, LYSMD4, HSDL2,
SLFN12, NKX2-2, AP3B2, ZNF813, NFX1, RIN2, SEPTIN2, PCDHB2, SMAP1, TRHDE, B3GNT5, CHMP2B, ZNF185, HLX, ACP5, TREM1, C14orf132, MSX2, PCDHB11, RGS3, ZNF501, CHRDL1, ZMAT2, SRR, H1-0,
IER3IP1, RHNO1, GET3, CST3, SMOX, TUBB2A, CA3, STK38L, PRKAR1A, HOMER3, HRAS, LANCL1, SIRPG, KRT15, GNA15, ARPC2, ISM1, METAP1, RAB7B, DEMA1, GNG12, KLHL9, NDUFA8, SNX24, PID1,
TH, TRIM22, AFAP1, VRK2, CDK4, DNMT3B, RNF130, F8, TSPAN9, DCAF6, FBXL2, AIDA, ZNF706, KIAA1755, KMO, HSD3B7, DAZAP2, MELTF, ANKEF1, FOCAD, PNKD, GREB1, NINL, MDM2, CPZ,
PLCL2, SACK1D, SLC25A24, HOXD3, PPM1D, NENF, HOXC12, PDE2A, PRSS3, SVIL, NPAS2, SPATA31D1, SSNA1, S100Z, HRNR, SNRPN, C1QTNF1, MFF, C22orf23, RABL3, ITIH5, ZNF677, PCYT1A, TSPAN11, FIBCD1,
CRLF1, EN2, SIGIRR, UHRF2, TRIOBP, PLEKHA5, CATIP, MRGPRE, PTCHD4, PMEPA1, DGAT2, CD74, PLAAT3, SRPX, SELL, DRAP1, SNAP25, PTER, WDFY4, ITGA4, NTMT1, PLEKHB2, ARL8A, DPYD, LRRFIP2,
LITAF, HSD17B10, RAMP1, TMEM38A, ITPKB, FAM177A1, MAP3K13, ZNF525, PCDHGB2, PARM1, MMAB, ANGPTL2, ARHGEF6, EMB, SMAGP, MDK, NFASC, MAIP1, CPEB1, APLF, GAREM1, CSRNP3, ALK, GMNN, CARD10,
SCN2A, CCDC51, C21orf91, CEACAM1, IFFO1, PADI3, IFNGR2, GAB2, H2AC25, GPX1, BRMS1L

Down-regulated or lower (582):
AARS1, AASDHPPT, AASS, ABCB4, ABCC11, ABCC2, ABCD4, ABCG1, ACAA2, ACAD8, ACIN1, ACOX3, ACP2, ACR, ACTR3B, ACVRL1, ACY3, ADAMTSL1, ADAT1, ADAT2, ADCK1, ADCY7, ADGRB3, ADRA2C, AFG3L2,
AKR1B10, AKR1C2, ALDH2, ALDH3A1, ALDOC, ALPK2, ALX4, AMIGO1, ANGEL1, ANGEL2, ANGPT4, ANKRD50, ANO5, ANP32A, ANPEP, AREG, ARG2, ARHGAP28, ARHGAP45, ARHGAP9, ARHGEF5, ARMCX2, ASCC2, ASL, ASNS,
ATAD3B, ATMIN, ATP7B, ATP8A1, AXIN1, B3GNT9, BARX1, BBS2, BCAT1, BCL7B, BCO2, BEND4, BHLHE22, BLTP3A, BNIP3, BRD9, C11orf71, C14orf93, C1QBP, C5orf58, C6orf136, CACNG4, CADPS2, CALB2, CAMK1D,
CANX, CARS1, CAVIN2, CBR1, CCDC120, CCDC172, CCDC88C, CD2BP2, CDC16, CDH10, CDHR1, CDK11A, CDK15, CDKN2C, CDON, CEBPG, CELSR3, CENPV, CFAP97, CFH, CFTR, CGAS, CHI3L1, CHMP4C, CHRM3,
CHST15, CIAO3, CLCN6, CLEC11A, CLEC9A, CLIP4, CMTR2, CNTN5, COASY, COG8, COL11A1, COL14A1, COL1A2, COL5A2, COL6A3, COL7A1, CPE, CPVL, CPXCR1, CRELD2, CRISPLD1, CRYZL2P-SEC16B, CT45A10, CT45A8, CT83,
CTAGE8, CTTNBP2, CYB561, CYP4F11, CYP4V2, DAZ4, DCAF16, DCTD, DCUN1D5, DDO, DDX19A, DDX19B, DDX39B, DDX3Y, DENND4B, DET1, DHODH, DIRAS3, DLAT, DMRTA2, DNAJA2, DNAJC15, DOCK8, DOK5, DRG2,
DYNC1LI2, DYNC2H1, E2F4, EDARADD, EDNRB, EEF1A2, EFNB3, EGLN3, EIF1AY, ELAPOR2, ELL2, ELMO1, EPB41, EPS8L2, ERRFI1, EVC2, EXOSC6, EYA2, EYA4, FAF1, FAM131A, FAM168A, FAM234A, FAM3A, FANCE,
FASTKD4, FBL, FBLN1, FBXL13, FBXO27, FBXW10B, FGFR2, FGG, FIBIN, FMNL1, FMR1NB, FOXA2, FOXF1, FOXF2, FOXL1, FOXP1, FOXR2, FRA10AC1, FRAS1, FRMD4B, FRY, FUCA2, GABPB2, GALC, GARS1,
GATAD1, GATM, GCLC, GFI1, GIMAP2, GJA1, GLB1L3, GMFG, GOLGA3, GPC4, GPR63, GPT2, GRAMD1B, GRIK4, GRK3, GTF2H3, GTF2I, GTF2IRD1, GTF3C6, GTSF1, H6PD, HAUS7, HEATR3, HECW1, HMBS,
HOMER1, HOXA7, HOXB9, HSBP1L1, HSD17B2, HYI, HYOU1, IGFBP5, IGSF10, IL6R, IMPACT, INTS11, IQGAP2, IST1, ITGB4, JMY, KARS1, KAT6B, KBTBD11, KCNA6, KCTD15, KCTD20, KCTD8, KDM5D, KDM8,
KLHDC4, KLRF1, KMT2B, KRABD2, KRT81, LAMA1, LAMA2, LAMA4, LAMC3, LAMP5, LGALSL, LHX8, LIMCH1, LIPC, LIPJ, LOC102723407, LOC102724560, LOXL1, LPCAT4, LPIN2, LRBA, LRCH2, LSM14A, LSR, LUC7L,
LYN, MAB21L1, MAGEA11, MAGEC1, MAGEC2, MAP9, MARS1, MBOAT1, MEOX2, MFAP4, MGMT, MGST2, MICU3, MLH3, MLKL, MMP1, MPG, MPP3, MRPL23, MRPL30, MRPS18B, MRPS27, MSANTD4, MSR1, MTG1,
MTUS1, MUC15, MUTYH, MYH3, MYL9, MYO18A, MYO7A, MYRF, NAALADL2, NADK2, NALF1, NAP1L2, NAP1L5, NBPF3, NDRG1, NDST2, NEK8, NEK9, NEO1, NETO1, NEURL4, NEUROD2, NFIA, NFRKB, NFS1,
NHLRC1, NIP7, NKAPD1, NKX1-2, NKX2-4, NOA1, NOB1, NOC2L, NOP16, NPAS3, NPRL3, NR3C2, NRN1, NSG1, NSUN5, NUB1, NUDT3, NUP210, NUTM2A, NYAP2, OFD1, OGFOD1, OR2A42, OR2A7, OR56A3,
OR56B4, ORM2, OSBPL9, OXCT2, PAGE2, PAMR1, PBX2, PCCB, PCDHA4, PCK2, PDCD1, PDCD11, PDE3A, PDE3B, PDE5A, PDE9A, PDGFD, PDGFRA, PDGFRB, PDIA4, PDIA6, PDLIM3, PDP2, PDSS2, PGAP3,
PGAP6, PHF21B, PHKB, PITX1, PITX2, PKD1, PLAGL1, PLCG2, PLEK2, PLXNC1, PNMA2, PNMA8A, POLL, POMZP3, POU4F1, PPAN-P2RY11, PPARGC1A, PPFIA4, PPP1R9A, PPP2R1B, PRAME, PRDM5, PROC, PRPSAP2, PRR3,
PRXL2A, PSAT1, PSMC4, PSMD7, PTGR1, PTPN13, PUSL1, PWWP3B, QNG1, RAB12, RAB17, RAB34, RAB42, RAC2, RAPGEFL1, RASGRF2, RBL2, RBM20, RBM24, RCVRN, RHBDF1, RIMKLA, RIMKLB, RIMS1, RIOX1,
RIPOR3, RNF214, RNF217, RORA, RPS6KL1, RTL5, RTL8B, RUFY1, S100A3, SACK1G, SAMD5, SARS2, SBF2, SCFD2, SCN9A, SCO1, SCUBE1, SDHD, SEL1L3, SEMA3F, SEMA6D, SEPHS2, SETD6, SFRP2, SGIP1,
SH2D4A, SHISA8, SHTN1, SIAH1, SLC10A4, SLC12A8, SLC18B1, SLC1A2, SLC1A3, SLC23A1, SLC24A1, SLC25A37, SLC27A3, SLC2A10, SLC3A2, SLC40A1, SLC43A1, SLC6A13, SLC6A9, SLC7A11, SLITRK2, SLX4IP, SMAD1, SOAT1, SOBP,
SOCS2, SORL1, SOX11, SPATA31C1, SPRY1, SPTBN2, SQOR, SREBF1, STAT6, STEAP2, STK26, STK33, STK40, SULF1, TADA2B, TAF1, TANGO6, TBC1D14, TBL1X, TBXAS1, TCIRG1, TCN2, TERF2IP, TERT, TEX13C,
TGIF2LX, THBD, TIMM50, TIMP4, TLCD2, TLCD4, TM6SF1, TM7SF2, TMC6, TMEM120A, TMEM129, TMEM145, TMEM216, TMEM229B, TMEM231, TMEM25, TMEM26, TMEM63C, TMSB4Y, TNFRSF11B, TNK1, TNS2, TP53TG3F, TRAFD1, TSLP,
TTC17, TWNK, UBE2J2, UNC13D, USP28, USP9Y, UTY, UVSSA, VAMP8, VAT1L, VCX, VCY1B, VPS4A, VSIG10, VWA8, WDR19, WDR24, WDR46, WDR59, WDR88, WDR91, WSB1, WWC1, WWP2, XPOT,
YARS1, ZBTB48, ZC2HC1C, ZC3H11B, ZC3HAV1L, ZDHHC2, ZDHHC4, ZFP14, ZFY, ZIC5, ZKSCAN7, ZNF132, ZNF141, ZNF155, ZNF229, ZNF235, ZNF260, ZNF334, ZNF454, ZNF573, ZNF585B, ZNF598, ZNF727, ZNF768, ZNF780A,
ZNF780B, ZNF785, ZNF793, ZNF853, ZSCAN1, ZSCAN9, ZSWIM5

Set: GSE214931 4 V 0 TEMOZOLOMIDE HUMAN
Study: GSE214931
